Silenced gene: TDGF1P3
Species: Homo sapiens
Database: CM4AI KOLF21J CRISPRi Gene Perturbation Atlas, Harmonizome

Up-regulated genes (232):
AANAT, ACE, ACTC1, ADGRD1, ADGRF5, ADORA3, AGAP2, AGTR1, AMDHD1, APBB1IP, ARL14EPL, ARL2, ASPM, ATP13A5, ATP5PB, AVP, C11orf58, C8orf74, CABP7, CALHM5, CAPS, CATSPERZ, CAVIN1, CCER2, CCL27,
CCN3, CD300E, CD6, CDC42EP2, CDH10, CDH5, CDKN2B, CFAP276, CFAP73, CHTF8, CIMAP1D, CKM, CMKLR1, CNGB1, CNTD1, CPED1, CX3CL1, CYP1A1, DBNL, DCHS1, DCTPP1, DDR2, DDX4, DES, DMRTC1B,
DPRX, DUSP10, DUSP15, DUSP26, EDN1, EGFL6, EGR3, EMCN, EPB41L1, EPHA5, ERP29, F9, FAM135B, FAM167A, FAM186B, FAM209A, FNDC7, FOSB, FRMPD1, FSHR, GALT, GARIN1A, GBP2, GDA, GEMIN6,
GLOD5, GMFG, GNMT, GOT1, GPAT2, GPR162, GPR17, H4C11, HAS1, HLA-DQA1, HPGDS, HPRT1, HTR1E, HTRA4, IKZF3, IL17B, IL17REL, IL22RA1, IL40, ISL2, ITGAM, KANK1, KCND1, KCNN4, KRT17,
KRTAP13-4, LDHB, LDOC1, LITAFD, LMAN1L, LRP1B, LTB4R2, LTC4S, LTF, LY6H, MAB21L2, MAG, MED19, MEIS1, MFAP5, MGAT4D, MIOX, MKRN3, MOGAT3, MRPL53, MRPS26, MSC, MSTN, MUC1, MUC16,
MUC22, N4BP2L1, NAP1L1, NDN, NKPD1, NNMT, NOG, NOX1, NR4A2, NR5A1, NTN5, OLAH, OR10A3, ORM2, P2RX3, P4HB, PADI3, PCDH8, PCDHAC2, PCDHB9, PHGR1, PODN, POLR1D, POSTN, POTEI,
PROB1, PRR22, PRRX1, PRSS54, PSMA5, PSMA8, PSORS1C1, PTGDR2, PTH2, PTPRH, PURG, RAET1L, RAMP3, RASL10A, RBBP8NL, RELA, RGCC, RHCG, RILPL2, RNF222, RNF26, ROM1, ROPN1L, RPL9, RPUSD2,
S100A14, S100Z, SCN2B, SCN3A, SERPINI2, SHANK1, SHCBP1L, SHMT1, SIGLEC7, SIRAL1, SIX6, SKOR1, SLC17A1, SLC18A1, SLC25A11, SLC46A3, SLC4A1, SLC6A2, SMG7, SMG9, SMIM32, SMIM40, SOSTDC1, SPACDR, SPANXB1,
SPHKAP, SRPK1, STKLD1, SVOP, SYT15, TAS2R30, TBC1D3D, TBC1D3L, TEKT1, TGM6, THTPA, TKTL1, TMEM150C, TMEM31, TMEM39B, TMPRSS4, TONSL, TOR1A, TRAF3IP3, TRPC5OS, TRPS1, TSPAN19, TSPO2, UPB1, VMO1,
VWA3B, WNT2B, YIF1A, ZAR1L, ZC3H14, ZNF98, ZSWIM2
